COQ8B
Homo sapiens, Harmonizome dataset LINCS L1000 CMAP CRISPR Knockout Consensus Signatures

coenzyme Q8B (NCBI Entrez Gene Database, 79934)

Link: https://ncbi.nlm.nih.gov/gene/79934
Set type: gene perturbation
Association: gene-gene associations by differential expression of gene A following perturbation of gene B
Measurement: gene expression by L1000 assay

Increased expression (250):
LTF, MLF1, MDK, KRT19, FABP7, LCN2, XIC, FOLR1, CSTA, KRT5, PUF60, MMP7, S100A8, IGFBP2, VTCN1, KLK5, PRPF4, SCGB1A1, ELF3, BBOX1, WFDC2, KRT7, ODC1, HLA-DQA1, AKAP12,
GPX1, STEAP1, EMX2, GABRP, BHLHE41, KRT14, CRYAB, DEPP1, H2AC25, IGLL1, DNTT, CD52, HOPX, KLK6, FXYD2, MYL6B, H1-2, GYPC, PSMB8, PADI2, SLC39A4, NUTF2, PAK1, GSTP1, BIN1,
DEFB1, POLR2L, HSPA6, TFPI2, SCGB2A1, SNCA, CCNB1IP1, AHCY, ICAM2, CX3CL1, YBX3, NQO1, DOK5, JPT1, GMPR, RPS5, GRN, SINHCAF, GALNT14, EEF1D, ALDH1A3, SKIC8, HSPB1, S100A10, RSL1D1,
NDUFB7, SLC15A2, THBS2, CYP4B1, INAVA, KRT15, TMC5, ADAMTS1, MGAM, RARRES1, MSLN, GTF3A, TRAPPC2L, PDZK1IP1, IMPDH2, CD58, UFM1, DRC9, CDH6, NR0B1, LAT2, ERCC1, LMCD1, ERP29, GTPBP8,
MUC16, KLK10, BAMBI, CRIP1, PRKCQ, IFITM3, ITM2C, SMAGP, KRT18, CRABP2, BBLN, NPC2, ACP5, PRMT1, BUD31, LSM2, IER3, FXYD5, COPS7A, S100A7, APOD, POLR2I, SELL, SMCO4, FIS1,
CNPY3, CCR2, UCHL1, EPCAM, KLK11, LYRM4, RLN1, LPAR6, MRPS16, IFI6, NHP2, AQP3, NEU1, ARMCX6, FAR2, CEP15, NPR1, MAL, QRSL1, FMO2, PSMB9, SCEL, VPREB1, EIF2S3, PSME1,
TUBB2A, COG7, PLAAT3, S100A9, CETN2, PLIN3, TACSTD2, DDOST, CHEK1, SNHG32, SYNE3, TNFSF10, ADSL, SPINT2, SLCO4C1, PSAP, METRN, SELENOW, PLGRKT, CLDN4, PLBD1, IDI1, SERPINB6, MSMO1, BUD23,
MZB1, GPX3, STUB1, PNMA2, ARPC4, QPCT, EIF3I, MYBPC1, SLC34A2, RAB25, BLNK, SSR4, SNRPD2, LYPD1, LGALS2, SDHAF3, HOXB2, RGS10, CYBA, NMU, TRIP6, POLR1D, AMDHD2, DCTN3, SSR3,
PNMA8A, MSMB, KLK7, ZNF593, SH3BGRL3, MALL, CHRDL1, MCUR1, PLAAT4, H1-10, TEAD4, SPR, ELOVL4, SLC1A1, RHOC, SCAND1, TUBA1A, HACD1, NDUFA9, GRB7, COPE, ZNF185, TCL1A, SLPI, VWA5A,
IFI30, DHDDS, LDOC1, FABP3, PCCB, EIF3K, AAMDC, PRSS8, RIPK4, LGALS1, LACTB2, BAD, NOSIP, DMAC2L, ELP5, LGALS3, SMARCD3, ERGIC3, CAPNS1, RPL36, SRPX, ACTA2, JCHAIN, GNG7, MAGED1

Decreased expression (250):
IGFBP5, RPS4Y1, COL15A1, PHACTR2, ACKR3, CADM1, SLC26A2, KDM5D, PLOD2, MAP7, HEPH, HMGCS2, HSD17B6, MARCKS, SDC2, GPX2, PPP2R5E, TBX3, SLC39A14, OLFM1, MAN2A1, SLC39A6, FOXF1, IRS1, FABP1,
RPS6KA5, PTCH1, CPS1, ID1, AKR1B10, TDO2, MAOA, RHOBTB3, EIF1AY, CPE, PURA, NBPF10, DDX3Y, GNA11, SLC35D1, GOLGA8A, SLC30A1, EIF4G1, COL3A1, COL5A1, APOB, SNAI2, TFF3, LEPROT, DDX21,
SETBP1, APOC3, CBX1, DST, ZMIZ1, BLTP1, MATN2, PLPP1, ANKS1A, TNS3, CALD1, AHCYL1, SLC38A1, SCARB2, GPM6B, TMEM158, SEMA3C, C4BPB, ID2, CCNB1, HSD17B2, NPTN, TIMP3, DNAJA3, ORM1,
DUOX2, SLC2A10, SH3BGRL, PHIP, ABCC1, FBXO21, NOTCH2NLA, DUSP1, LOX, DNMT1, PER3, RUFY3, HACD3, BTBD3, TMEM176B, ENPP1, KLF9, CYP2C8, PTPRD, ZC3H11A, ZBTB35, CYP2A6, PLPP3, UGT2B15, HSPA2,
MAF, GBA1LP, SCD, DMD, PCSK6, GREM1, MMP12, SLCO4A1, MED13, TACC1, C2CD5, PCDH17, ZNF281, NCOA3, KMT5B, FCGBP, NTRK2, ATP2A2, UBR2, PANK3, RTN4, PDPK1, ADCY9, SELENOP, CA2,
COL4A5, CD40, NELL2, DDR2, CEP350, TGOLN2, THBD, FBN1, PTGER4, AGT, KIF5B, PID1, HERC2, CUX1, TCIM, TENT5A, CTSL, OLFML2A, TASOR2, SLC20A1, ZG16, COL5A2, DYNC1LI2, FAM13B, PHLPP1,
PFKFB3, EPB41L3, MTF2, TTR, NACC2, SLC7A8, ARID4B, MTCL1, FNDC3B, COL6A1, CYP2C9, SATB2, PDE10A, CDH11, ARHGEF12, GSE1, SFRP1, STEAP3, PDE2A, ARFGEF2, CREB1, IL1R1, ATXN7, ASPH, MICAL2,
SPG11, NPTX1, CAMKK2, DENND1B, PLSCR4, TSC22D2, KRT17, SUSD6, PDE8A, ITPR1, DCPH1, DAAM2, UGT2B17, CEP170, LPP, PPFIA1, TYMP, SORBS1, HNRNPA3, GBP1, SNX1, ATP6AP2, PBX1, MPPED2, CEACAM1,
VCL, CPQ, CFHR2, GOLM1, CHD9, MED1, LONP2, CDA, GUCA2A, MAPK6, DOCK9, WFDC1, OLFML2B, LMAN1, HLTF, USP6NL, NEMP1, ZCCHC2, PLS1, FZD5, SPINK1, PNMA1, APOA2, HNMT, ZBTB38,
DPP8, SEC24D, WDFY3, GOLIM4, RANBP2, SERPINC1, COL4A1, SMARCC2, ADAMDEC1, KAT6B, TARDBP, ZEB1, ERBIN, ZNF12, SGPP1, WNT5A, FEM1B, NOTCH2, ABAT, MACF1, ATMIN, SEC62, FOXN3, PLA2G2A, COL6A2
